# LJP005 A549 24H-pelitinib-3.33

Organism: Homo sapiens
Source: Enrichr library LINCS L1000 Chem Pert
Set type: genes differentially expressed after treatment with a drug or compound
Resource: https://clue.io/

Up-regulated or higher (68):
FTH1, PLPP3, CLEC3B, MXRA7, UGDH, KLF4, APOC1, PHYH, GAA, GPNMB, AKR1C1, SLC67A1, STXBP2, ASNS, TRIB3, SLC1A1, CPVL, CARS1, EPHX1, CXCL12, EVI2A, CRYAB, JAM2, PCK2, IDO1,
STC2, S100A10, AK4, NUPR1, SLC1A4, AZGP1, PHGDH, NPY1R, ALDOC, SERPINA3, IGFBP6, C1QB, APOA1, HMOX1, CHAC1, PSAT1, HTATIP2, ADIRF, SNHG32, MT1M, CRIP1, SPATA20, GARS1, TF, CBS,
SCD, SCPEP1, ASS1, VAT1, TSC22D3, CERS2, ANPEP, MAP7, SULT1A1, MS4A4A, ECM1, P4HTM, PBLD, TPP1, AKR1C2, CDR2L, MFAP5, NDRG1

Down-regulated or lower (73):
ANXA3, ARG1, ARHGAP29, ASPM, C7, CAMP, CCL2, CCN2, CCNA2, CD24, CD59, CDC6, CDH3, CDKN2A, CFLAR, COL1A2, COL3A1, COL4A2, COL4A5, CXCL8, CXCR4, DEFA4, DIO2, DKK1, ECT2,
ENC1, EPHB2, ERBB4, FEN1, FKBP14, HAL, HMGCS1, HSDL2, HSPA5, IGFBP3, INPP4B, INSIG1, KIF14, KIF20A, LRRC17, MKI67, NCAPG, NEDD9, NFIB, NR2F2, NRP1, NT5E, OLFM4, PDE4B, PEG10,
PLAT, PMPCA, POLE3, PRG2, PRPF4, PTGS1, RAB14, RGS2, SCUBE2, SHCBP1, SLC16A3, SMC2, SNAP25, SPTBN1, SRGN, TCN1, TFPI2, TGFBR2, THBS1, TRIM2, UGCG, VTCN1, WFDC2
